# MGS863 Murine age32wk heart apoE deficient v WT GSE28031

Organism: Mus musculus
Source: Enrichr library SysMyo Muscle Gene Sets
Set type: genes differentially expressed in disease samples or models against controls
Resource: http://sys-myo.rhcloud.com/

Up-regulated or higher (117):
- Abcg1 (ATP binding cassette subfamily G member 1)
- Ace (angiotensin I converting enzyme)
- Acp5 (acid phosphatase 5, tartrate resistant)
- Acta1 (actin alpha 1, skeletal muscle)
- Adam6b (a disintegrin and metallopeptidase domain 6B)
- Adamts1 (ADAM metallopeptidase with thrombospondin type 1 motif 1)
- Adgre1 (adhesion G protein-coupled receptor E1)
- Alpl (alkaline phosphatase, liver/bone/kidney)
- Aqp8 (aquaporin 8)
- Por (cytochrome p450 oxidoreductase)
- Arid5a (AT-rich interaction domain 5A)
- Atf3 (activating transcription factor 3)
- Bag3 (BCL2-associated athanogene 3)
- Bdh1 (3-hydroxybutyrate dehydrogenase, type 1)
- Blvrb (biliverdin reductase B)
- Bst2 (bone marrow stromal cell antigen 2)
- C1qa (complement component 1, q subcomponent, alpha polypeptide)
- C1qb (complement component 1, q subcomponent, beta polypeptide)
- C1qc (complement component 1, q subcomponent, C chain)
- Ccl8 (C-C motif chemokine ligand 8)
- Ccl9 (C-C motif chemokine ligand 9)
- Cd52 (CD52 antigen)
- Cebpb (CCAAT/enhancer binding protein beta)
- Cfp (complement factor properdin)
- Ciart (circadian associated repressor of transcription)
- Cilp (cartilage intermediate layer protein, nucleotide pyrophosphohydrolase)
- Clic5 (chloride intracellular channel 5)
- Cma1 (chymase 1, mast cell)
- Cnksr1 (connector enhancer of kinase suppressor of Ras 1)
- Cox19 (cytochrome c oxidase assembly protein 19)
- Creld2 (cysteine-rich with EGF-like domains 2)
- Dnaja1 (DnaJ heat shock protein family (Hsp40) member A1)
- Dnaja4 (DnaJ heat shock protein family (Hsp40) member A4)
- Dnajb1 (DnaJ heat shock protein family (Hsp40) member B1)
- Dnajb4 (DnaJ heat shock protein family (Hsp40) member B4)
- Dnajb5 (DnaJ heat shock protein family (Hsp40) member B5)
- Doc2g (double C2, gamma)
- Elovl5 (ELOVL fatty acid elongase 5)
- Ephx1 (epoxide hydrolase 1, microsomal)
- Fcer1g (Fc receptor, IgE, high affinity I, gamma polypeptide)
- Fkbp5 (FK506 binding protein 5)
- Frmd5 (FERM domain containing 5)
- G0s2 (G0/G1 switch gene 2)
- Hbegf (heparin-binding EGF-like growth factor)
- Hck (Hck proto-oncogene, Src family tyrosine kinase)
- Hsp25-ps1 (heat shock protein 25, pseudogene 1)
- Hspa1a (heat shock protein family A (Hsp70) member 1A)
- Hspa1b (heat shock protein family A (Hsp70) member 1B)
- Hsph1 (heat shock 105kDa/110kDa protein 1)
- Icam1 (intercellular adhesion molecule 1)
- Icosl (icos ligand)
- Ier3 (immediate early response 3)
- Ier5 (immediate early response 5)
- Ifi27l2a (interferon, alpha-inducible protein 27 like 2A)
- Igsf23 (immunoglobulin superfamily, member 23)
- Impdh2-ps (inosine monophosphate dehydrogenase 2, pseudogene)
- Itgb2 (integrin beta 2)
- Lgals9 (lectin, galactose binding, soluble 9)
- Lonrf1 (LON peptidase N-terminal domain and ring finger 1)
- Ltbp4 (latent transforming growth factor beta binding protein 4)
- Ly6a (lymphocyte antigen 6 family member A)
- Lyz2 (lysozyme 2)
- Man2b1 (mannosidase 2, alpha B1)
- Manf (mesencephalic astrocyte-derived neurotrophic factor)
- Gck (glucokinase)
- Mknk2 (MAP kinase-interacting serine/threonine kinase 2)
- Mt1 (metallothionein 1)
- Mt2 (metallothionein 2)
- Myot (myotilin)
- Noct (nocturnin)
- Nppb (natriuretic peptide type B)
- Optn (optineurin)
- Otud1 (OTU domain containing 1)
- P4ha1 (procollagen-proline, 2-oxoglutarate 4-dioxygenase (proline 4-hydroxylase), alpha 1 polypeptide)
- P4ha2 (procollagen-proline, 2-oxoglutarate 4-dioxygenase (proline 4-hydroxylase), alpha II polypeptide)
- Phlda1 (pleckstrin homology like domain, family A, member 1)
- Plbd1 (phospholipase B domain containing 1)
- Pld3 (phospholipase D family member 3)
- Plet1os (placenta expressed transcript 1, opposite strand)
- Plscr1 (phospholipid scramblase 1)
- Pltp (phospholipid transfer protein)
- Popdc3 (popeye domain containing 3)
- Ppp1r37 (protein phosphatase 1, regulatory subunit 37)
- Prkcb (protein kinase C, beta)
- Ptgds (prostaglandin D2 synthase (brain))
- Rcan1 (regulator of calcineurin 1)
- Rhobtb1 (Rho-related BTB domain containing 1)
- Rin3 (Ras and Rab interactor 3)
- Sae1 (SUMO1 activating enzyme subunit 1)
- Sars2 (seryl-aminoacyl-tRNA synthetase 2)
- Sdf2l1 (stromal cell-derived factor 2-like 1)
- Serp1 (stress-associated endoplasmic reticulum protein 1)
- Serpinh1 (serine (or cysteine) peptidase inhibitor, clade H, member 1)
- Spp1 (secreted phosphoprotein 1)
- Sh2b3 (SH2B adaptor protein 3)
- Shld1 (shieldin complex subunit 1)
- Siah2 (siah E3 ubiquitin protein ligase 2)
- Sorbs1 (sorbin and SH3 domain containing 1)
- Sox7 (SRY (sex determining region Y)-box 7)
- Stip1 (stress-induced phosphoprotein 1)
- Tent5a (terminal nucleotidyltransferase 5A)
- Thbs1 (thrombospondin 1)
- Thbs4 (thrombospondin 4)
- Timm10 (translocase of inner mitochondrial membrane 10)
- Timp3 (tissue inhibitor of metalloproteinase 3)
- Tinagl1 (tubulointerstitial nephritis antigen-like 1)
- Tmem119 (transmembrane protein 119)
- Tmem144 (transmembrane protein 144)
- Tmem205 (transmembrane protein 205)
- Tnfrsf12a (tumor necrosis factor receptor superfamily, member 12a)
- Trappc6a (trafficking protein particle complex 6A)
- Tubb6 (tubulin, beta 6 class V)
- Tyrobp (TYRO protein tyrosine kinase binding protein)
- Wdr83os (WD repeat domain 83 opposite strand)
- Wfdc17 (WAP four-disulfide core domain 17)
- Zbtb16 (zinc finger and BTB domain containing 16)
- Zfp30 (zinc finger protein 30)

Study: GSE28031
